Organism: Homo sapiens
Source: BioGRID ORCS
Library: Focused Ras Synthetic Lethal Human CRISPR Knockout Library (CRISPRn, knockout, Cas9)
Format: Pool, negative selection
Genes scored: 18663
Analysis: Log2 Fold Change (L2FC)
Hit criterion: Score.1 (CRISPR Score (CS)) < -1.0
Study: Wang T (2017), PMID 28162770

Hits (3476):
RUVBL2 RPL32 TXNL4A GMPPB RPL15 RPL36 RPS3A TRMT112 MYC NELFB RPL8 RPL11 RPS8 RPL9 RPL13 RPL10 GPN2 POLE2 CDC45 RPL5 RPL23A CEBPA DHX33 SNRPF RPL13A
CDK6 KPNB1 RPL18 RRM1 TFRC POLR1B RPS14 ATP2A2 RPL3 FARSA DHODH SMC3 DTYMK ATP6V1A RPS15 RPS18 H2AC13 GINS2 DKC1 EIF2S1 EIF3D RPS19 RPL27A ATP6V0C HSPE1
SMC1A PTPMT1 HSPA9 YARS2 RCC1 COPB2 POLR2J3 ESPL1 MARS1 RPL6 RPS25 CDCA8 BCL2 USP5 TSLIG1 RNGTT MAK16 CAD FKBPL CDIPT CCT3 RPL14 TAFAZZIN NOP58 HDAC3
EEF2 EIF4A3 INTS3 DNM2 SRSF2 RPL38 HEATR1 TSR2 ATIC DHDDS RPL17 NPIPA1 MYB RPS28 DDX56 CTPS1 TONSL RPS7 H2AC14 RPS4X RPL35A RPL37A ATP1A1 UTP20 RPL26
VARS1 BUD23 ERCC2 RTEL1 SLC5A3 TIMELESS NFS1 CDT1 RPL37 CCT2 USP17L21 VCP MICOS10 EXOSC6 RPS9 CBFB RPP21 YTHDC1 PNKP NSMCE3 ATP6V1B2 CKAP5 SSU72 PRPF19 MARS2
FARSB WDR1 SPOUT1 VPS29 RPL7A HSD17B10 POLR2L PRPF38B RPS12 DDX49 POLR2J SEPSECS GTF3A PPP4C RPL23 SEPHS2 WDR43 RPS16 DDX21 TUBB ENO1 RPL31 RPL34 CSTF1 SF3B3
DDX54 UMPS HARS1 DDX23 GART ALAS1 WDR74 MED1 PRIM2 DCTN5 DHFR SCD RPS23 SNRPD3 RBM14 RBM14-RBM4 EXOSC4 EIF6 RPS15A PRMT1 CFAP298 POLR2J2 TOP1 POLE RPS10
POLR2C RPL30 RACK1 RPL10A SF1 MVD NCBP2 ABHD11 GOLGA6L4 CDK9 MCM2 GOLGA6L1 PRPF31 RAN BUB3 IMP3 IARS1 PSMG3 PMVK DBR1 RRS1 SRRT ZPR1 RPS6 PSMA7
NAA25 ELAC2 NVL CENPM RPS13 RPSA SUPT5H RBM8A LAS1L UBA1 FPGS FBL CFL1 RPL18A RPL12 DYNC1H1 DNLZ VPS28 HSPA5 QARS1 PLK1 CDC16 TRMT61A RPS11 PPM1D
U2AF2 POLR3E TUT1 WDR18 DNAAF10 EFTUD2 ANAPC11 NDC80 NDOR1 POLR2I EEFSEC DIMT1 CYB5B TERF2 MCMBP PCNA MAU2 FBXW11 NARS1 NUP85 TEX10 UBA3 FNTB LRR1 WDR75
DNAJC9 PGD PSMB7 PSMD2 TCF3 ACTR8 ATP6V1F OGDH USP39 TARS2 EEF1A1 CCT4 RPLP0 FEN1 TYMS ECD AURKB PFDN6 PRPF8 GPN3 WASHC1 EIF3G GUK1 ARMC7 NSMCE1
POLA2 JMJD1C SAE1 SPC24 FDPS FLT3 KIF11 DNAJC11 SRSF1 USP17L12 RPL4 ZBTB7A POLR2A UTP6 RFC3 PDCD2 DCAF1 GAK TBCC SMU1 RPS27A NAT10 GTF3C3 KRI1 IARS2
H2BC4 HAUS5 NOP2 RFC2 CYCS MOCS3 EIF2S3 UHRF1 SF3A1 ZNF574 DIS3 TBC1D3 GEMIN5 H3C15 H3C14 H4C11 H4C12 NOC4L XPO1 ALG2 HMGCS1 BCS1L RFC5 PHB2 NCAPD2
NOL10 PSMB3 RPL27 LSM2 CDK1 DNMT1 UBL5 DHX15 CIAO2B COA5 SNRPD1 ARL2 MCM7 CDC73 NCAPG2 PES1 PPAT MCM5 AFG2B INTS1 ZNG1C ZNG1E ATP6V0B CNOT3 SMC2
TP53RK NOP16 DPH3 EIF4A1 SBDS RUVBL1 POLR3H SS18L2 TBC1D3F POLR1C SF3B5 PSMC4 TSEN34 FANCI NHP2 RAD9A FAM86B2 ADSL ACTL6A HMGB1 PSMB4 VPS25 FAAP100 GSS PTBP1
CCT6A DPY30 GOLGA8N TARS1 TBL3 PGK1 ALAD PUF60 SCAP DONSON BYSL EMG1 WDR12 H2AC18 H2AC19 NRF1 SARS1 RPS2 POP5 RPTOR EPRS1 RPS3 SNAPC5 KAT8 OSGEP
MEF2C DOLK ZBTB11 NRDE2 MED30 CDC20 SNF8 RCC1L TTC27 SNAPC4 CPSF1 ACO2 MBTPS2 GRWD1 RBM19 GTPBP4 AIRIM PCBP1 PMF1 POLR2B FARS2 YRDC GNL3L GTF2B NUP43
INTS6 NAA10 RARS1 DDOST NUDT21 NUP160 PRPF6 COPG1 ALDOA ARCN1 CCND3 CIAO3 PHF5A LTO1 PRMT5 AP2S1 THOC2 DSCC1 TRPM7 MCL1 SCAF1 BCCIP GCLC COX4I1 ANKLE2
MED16 HTRA2 WEE1 SNU13 PWP1 SARS2 EIF5A CDS2 FANCD2 METTL16 LUC7L3 PELP1 PCF11 PSMC2 UBE2I GTF3C4 PAICS PPIL2 CTU2 CIAO1 SRBD1 RSL24D1 CCT5 XAB2 NCBP1
PSMD14 ISG20L2 CLP1 CDC123 EXOSC7 UTP23 HAUS7 PSMD11 POLR1G UFD1 WDR4 PMPCB TELO2 COX11 HUS1 URB2 CPSF2 GTF2H3 RPL35 MASTL ZWINT EMC7 SRSF3 HCFC1 KARS1
PPCDC PSMB6 RAD51D UBE2M NUP93 EIF1AD RRM2 HNRNPH1 PSMG4 RBX1 MCM3 MED20 RBM17 ABCB7 PSMC5 SEC13 SEC23B PRIM1 RPS17 TKT RABGGTB WDR77 EIF4G1 UTP4 HMGCR
TBC1D3B POLR3A SMARCA5 HGS ORC6 GOLGA8J DNAJA3 MEAF6 SMG5 TRAPPC1 SREBF1 ERCC3 UROD SCO2 UBA52 KRR1 ILF2 CWC15 AHCY PSMC6 INCENP TRAIP IPO13 NOP9 WDR3
RAD51 RPAP1 WDR55 FDXR GNL3 EIF2AK4 PFAS PSMD4 DARS1 GET1 CDC37 NPIPB9 H2BC9 MRPL37 CHAF1A NCAPH2 NUDC ZEB2 HSPA14 GAPDH ATL2 ZNG1F RPS21 TBCB GFER
DDX27 CTDSPL2 MTG2 RPL24 ACIN1 SETD1A MAT2A WARS1 DCTN3 TERF1 TPI1 HINFP MCM4 NOB1 GFI1 ATP6V1D CHMP2A RPL39L NPIPB6 DDX47 TNPO3 DACH1 GOLGA8O MED11 RPA1
PI4KB TUFM ADSS2 LIPT2 ISCU PPP2R1A MED12 TAF6 NOL9 PPAN PPAN-P2RY11 NKAP SEC22B CPSF3 FANCG HNRNPC SEC61A1 POLG POLR3K RANGAP1 DDX51 RBBP5 RCL1 TBC1D3G FAU
COX10 PSMA6 PRC1 GET4 GRPEL1 NSMCE4A MDM2 TRRAP DARS2 SETD2 UBTF NOC2L RFT1 TSC2 RBM28 NSF ZNHIT6 MRPS6 XRCC3 GTF3C1 POLR2D SPRTN MYBBP1A ZMAT5 HAUS8
CSE1L DPH6 CERS2 BLTP2 YARS1 RPL19 IMP4 RPLP2 RPS29 POLR1A PRR12 PTMA SNRPG CENPK H2BC13 ARHGAP45 METTL3 STEAP3 LSM11 LIG3 CCNH PSMA2 CCNA2 POP7 H2AC15
SDHA TICRR H2BC15 MED8 ATP6AP1 SIN3A CHMP4B NPM1 SMC4 RBBP4 TBCE TMX2 COQ2 RACGAP1 BRIX1 DUT DYNLL1 CCT8 CHERP GABPA NGDN POLA1 PLEC POLR2E CDC5L
PSMD3 PYROXD1 CHTF18 PAK1IP1 SNRNP35 PEDS1-UBE2V1 ATXN2L RPLP1 TRMT5 ANAPC2 PNO1 UBE2L3 HSPA8 PPP6C R3HCC1 PIK3C3 H2BC12 SKIC8 TADA1 DDX46 THOC7 RHEB ATP5F1B ANAPC4 FAM86B1
BIRC5 CDIN1 GATB PRPF38A GEMIN4 RMP64 CYC1 SNRNP70 ZBTB35 TBC1D3H CDC23 BANF1 NIP7 RNPC3 DHX9 AP2M1 MTPAP SRRM2 POLR1F ACTR2 DDX55 WDR33 CNOT1 BUD31 RPL17-C18orf32
AK6 KDM1A NCAPH UQCRC2 YJU2 HSCB THG1L FECH DAP3 RPL7L1 ZMAT2 729574 TIMCC DNAJC17 NAA50 PFN1 SF3B2 CDK13 PEDS1 ZC3H3 GFPT1 MAX CENPA CTC1 TXN2
LIAS PSMG2 MARCHF5 NSL1 RRP1 ZNF622 PSMA3 COPS5 SAMD4B TBC1D3C MRPL46 DPH1 HSD17B12 POP1 FANCF EIF5 RCOR1 SMARCD1 IBA57 NMT1 DLD POLD2 ZMYND8 GMPS TPT1
PSMD1 TCEAL4 DDX18 PRPF4 TERT CAND1 CHMP6 GLE1 THOC3 GPX4 KANSL2 AARS2 DHPS H2BC5 CARS1 COPA GPS1 KIN CDAN1 PKM NUP133 NSA2 DDX20 METAP2 DCPS
RPS20 CENPW RIOK2 ORC3 MRTO4 H2BC18 SYNCRIP DDB1 NUBP1 CENPI USP17L19 INO80 UBE2N EXOSC2 URB1 KAT5 PET117 CDC27 RGPD5 RGPD6 WDR5 SNRNP200 ZC3H18 PPA1 GINS1
RABGGTA RAE1 TBCD FAM50A STK11 SGF29 METTL14 POLR1E NUP62 RAD51C EPN1 GEMIN8 PSMD8 SHQ1 MED19 COQ4 EIF2B1 CENATAC MEN1 POLR2G USO1 ELP5 MEIS1 MTA2 AARS1
GTF3C2 CCT7 RAB5C STAT5B ZNHIT2 E4F1 HNRNPA2B1 FAF2 HMBS KMT5A MTF1 ZNF705A NOPCHAP1 NOC3L DPAGT1 CLTC TUBGCP2 PKMYT1 TAF1C TTI1 INTS13 DHX38 CSNK2B GCN1 MDN1
RUNX2 SDHB RAD21 DCLRE1B COQ5 GTF2H4 MED18 TSEN54 CFAP20 ANKRD49 ZFP64 HEMK2 ELP4 OSBP TOP2A AGO2 WDR82 NUDCD3 AP1G1 SDAD1 DHX37 DPH5 WDR46 EXTL1 PABPC1
UPF2 TMEM41A HAPSTR1 CLSPN ACTR10 NAMPT H2AZ1 RFC1 HAUS1 PRR23D1 PRR23D2 YAE1 TEN1 SINHCAF MED24 NCAPD3 WDR70 NEFM COX7C PSMB2 EIF3C SOD2 XRN2 PSMA4 IWS1
ADRM1 KAT7 EARS2 IREB2 RBM39 ARGLU1 NOL6 RNF40 AFF3 CEBPZ ARPC4 CDC7 PGAM1 DENND4A GOLGA8R SAP30BP MEPCE RTF1 SP1 SNRNP25 CHORDC1 PRDM10 TSPY1 MPHOSPH10 DTL
MRPL57 DDX1 PSMD6 EMC6 UFSP2 HIRA FTSJ3 PGS1 LARS2 TPX2 ERCC6L PWP2 SRCAP RTCB SNRPD2 PSMD13 SAMM50 CDC6 TAF2 H2BC6 RPS5 PRCC DPH3P1 ZNF335 SDE2
COPB1 CLNS1A PREB ELOC RBMX ITPK1 MRPL20 CHTF8 NAA15 RFK CTAGE8 NAE1 SUMO2 MSTO1 LSG1 CSNK1A1 H2AC20 NUBP2 SF3A2 CTAGE9 RRP12 SMNDC1 TBCA EXOSC8 MAD2L1BP
PAFAH1B1 RPL28 H3C13 H2AC11 ARF1 DHX36 NUP214 SPDYE5 ACSL4 EIF3CL SRP72 FANCA GFM1 LIPT1 EIF2S2 GINS3 PCYT1A MED17 SUZ12 DGCR8 ZNF705G SMARCB1 COASY H2AC7 BRF2
MTHFD1 NEDD8 CAPZB BUB1B ELP3 PSMA1 ATRIP PPA2 SLC7A6OS NFYA ZBED2 PIAS4 HNRNPU UTP15 FIP1L1 MAD2L1 DPH2 PRAMEF6 UQCRHL ATMIN PSMD12 RPP14 EIF5B METTL1 RNMT
UXT SNIP1 PHB1 UQCRH GNL2 MRPL23 POLR1H MDM4 ROMO1 ATR NUMA1 TRIR IRF8 ATP6V0D1 SNUPN EIF3E PRPF39 FANCE LONP1 MRPS14 SRPRB ARMH3 IGBP1 BRD10 MBD3L3
MBD3L4 ZNF395 EIF3J SART1 EBNA1BP2 AMY1A AMY1B AMY1C LSM7 ABCE1 COQ6 DDX24 BRIP1 COG3 RPA2 NBPF12 RBMY1J SON ANP32CP NELFA AAMP KMT2B MRGBP FAM25BP FAM25G
ATXN10 RPE RNH1 SIK3 DAD1 NLE1 NPIPB5 PSMC3 ORC1 TAF3 COX15 DDX10 IRF2BP2 GOLGA8K ATP5F1A POLG2 TRIP13 ASH2L FOXD4L3 VMA22 CUL1 NOP56 WTAP ZNG1B EIF3B
TUBG1 GFUS ABCF1 ACTR3 METAP1 TIMM10 SLC7A5 ILF3 LSM3 HEATR3 TANGO6 KRTAP2-1 KRTAP2-2 PPP1R10 MRPL4 MEF2D DDI2 INTS5 SDHD ZC3H4 GARS1 ZNF675 CABIN1 CENPN HYPK
NAA38 TARDBP TACC3 TAF5 ATP5F1D SOD1 TRIM52 SMARCC1 VIRMA SBNO1 FNTA ACTR6 PGBDF RBM5 TRNAU1AP TTC1 COG4 BRMS1 EXOC3 NIPBL KDM8 POLR3B ELOB EIF2B5 EXOSC5
RTF2 NDUFAB1 EIF3I MDC1 SMC5 WNK1 RPL7 TOP1MT UQCRFS1 ZNF687 EPB41L3 ATP6V1G1 ELP6 SEC14L1 H3C11 MYT1L ATXN1 POLR3C DCTN2 NUP155 WDR89 GOLGA8H MED22 NOP10 ELP1
PPP2CA VPS53 HUWE1 PRPF3 SF3B4 EIF5AL1 HNRNPK AURKA GTF2A2 TOMM22 TUBGCP5 ZNHIT3 EXOC8 TRIM28 ACTG2 RNASEH2B TWNK YKT6 DHX8 UBE2D3 UTP25 MYO1G DCTN6 CTCF ETF1
ERCC1 BRAP PNN DNTTIP2 MMGT1 NAF1 LSM12 WDR24 CCDC27 UBE2T MBNL1 PPWD1 REXO1L1P DLST AQR CCNQ MRPL39 FANCL TFAM CTR9 H2BC7 SRSF7 RAMAC PSTK SMC6
SNW1 TTI2 H2BC3 HIP1 MED21 NR2C2AP PNISR PGM3 SRP19 KRTAP10-6 MNAT1 SPAG11A EXOC2 TCP1 ACTR5 MYBL2 RBM4 DEFB103A DEFB103B EXOSC3 LIN52 MRPS27 TMEM258 MIS18BP1 TSEN2
MMS19 PSMD7 SNAPC3 CNOT2 MRPS16 PSMC1 SUPT16H NUDT18 CLEC11A GLRX3 PPP1CB NUDT4 CEP131 RRN3 LARS1 RAD17 ARHGEF35 PSMA5 IMPDH2 RPP30 LSM4 MED13L TCF12 UQCRC1 KIF23
SUPT7L TRIAP1 MED9 FOXD4L6 NOL12 RBBP6 YBX1 ZFHX2 ACD SNRPE CSTF3 NPIPA3 UTP14A TRMT6 DOHH NPLOC4 ERCC4 GABPB1 GSPT1 ANAPC5 HNRNPCL1 PRORP SETDB1 PMF1-BGLAP PMPCA
CCDC86 COPS3 KTI12 LIG1 FXN PDCD2L PPIA SRF MAPK15 PNPT1 SETSIP CLPB RNASEH2A RPRD1B NUS1 RPN1 TMED2 PPIL1 SOX12 SERPINB1 SETD1B MED23 OIP5 VARS2 DAXX
GOLGA8M LENG1 NUCLEOLIN TRNT1 KRTAP5-3 TOP3A POP4 ZFC3H1 HTATSF1 SUPT20H MTG1 RPUSD4 KMT2A PPP1R16A STRAP TRAPPC8 RPS27L SCRIB TFPT WAPL ATXN7L1 USP17L2 INTS15 HJURP NUGGC
DOT1L CTAGE4 GOLGA6D PTPA SRP54 MEX3C PARG TRIM35 CGB3 ZNF407 EXOSC10 PDE7A PDCD11 MRPS18B NXF1 PHF23 PDRG1 COA7 SLC25A3 MED14 GADD45GIP1 TMED10 QRSL1 MCM6 VPS11
CCNK UTP11 DERL1 GNB1L SMARCE1 TOE1 MRPL12 ZNG1A KCNJ18 MRPL43 YME1L1 YEATS2 SEPTIN7 RAB7A H2BC14 RBM25 INTS4 H3C2 SIGLEC6 CITED2 NUTF2 RINT1 NFYC SKIC2 ZCCHC8
UPK3BL1 ARID3A ZFP36L2 TINF2 WDR25 PSMB1 MAGOHB SPTLC2 U2AF1 TRAPPC5 ACTB RBM22 TTYH1 MBTPS1 GTF3C5 PTPN23 POTEE CCNF MED7 SNAPC1 MMS22L SRSF10 SPDYE6 ZCCHC9 ZNF217
NARS2 USP37 JADE2 TEFM BRPF1 C8orf33 DDX41 XPO5 ALG13 DRAP1 U2SURP CDK11A COPE EHMT2 PSIP1 FOXD4L5 UBE2G2 MAFG MAGOH VPS18 CDK12 GOLGA6A MRPL53 SENP6 PTAR1
TSLIG3C KRTAP4-11 CHD4 DNAAF5 NSUN4 NUF2 H4C14 H4C15 MARCHF6 CDK7 IDI1 USP48 MFAP1 NCOA2 PDSS2 PFDN2 RRP9 BLM DMAP1 EZH2 HSPD1 PRKAR1A MNT PRAMEF5 SPATA31A3
EIF2B3 GGTLC2 SKA1 GNG5 NCKAP1L RHOA GET3 ATP2B1 BUD13 APC2 UBE2J2 VPS45 MIS12 RPS6KA1 KRTAP2-3 ADGRB2 EIF4G2 INTS10 POT1 RSRC2 ORC4 PIM1 TSFM HARS2 ISCA2
ICE1 ERH EPPK1 PPCS DCAF13 NCAPG ALYREF KCTD12 EMC1 HNRNPL MRPL44 MYH9 MRPL18 RANBP3 BRD9 CGB2 ZBTB17 FASTKD5 PPP4R2 TEF ZZZ3 ESF1 MTREX ACLY ACTG1
C6orf132 PHLDB3 SNRPB GPKOW CPSF6 NELFCD NPIPA7 NPIPA8 NOM1 SEH1L POLR2H FDX2 KRTAP4-8 ELL PLRG1 RECQL4 ATP6V0E1 BMP1 IRX6 NUP153 ISY1-RAB43 VPS37B PIH1D1 RXRB XPO6
AKT2 VMA12 SUPT6H CCDC116 UPF1 GATC CNOT10 LAD1 HYOU1 RUNX1 SAP18 NDC1 PDS5A TAF6L CMTR1 TBC1D17 TNFAIP2 MROH5 TUBA1B SUPV3L1 ATAD5 CENPE MRTFA PSPC1 CLASRP
NOP53 TECR H2AC16 SACM1L EIF2B4 KEAP1 TOMM20 INTS8 LRRC14 WAC FNBP4 INTS9 UTP3 CHEK1 RPAIN TBCK SLU7 COA6 MRPS35 TAF1 CFAP410 PEX26 ZC3H8 RPA3 SEC16A
CRELD1 WDR36 MBD3 MED6 AZIN1 PSMG1 GPN1 MIS18A H2BC10 KCNJ12 SPAG11B BRF1 IPO11 H3C4 BASP1 POLE3 AASDHPPT HAUS2 TFAP4 INTS2 TRAPPC4 C9orf78 SRPK1 AGPAT2 STUB1
SPI1 VMP1 ATP6AP2 RNF157 CENPH SKA3 CRACD VAT1L BRCA1 CRH DUX4L8 NUP205 ESS2 UBA5 FH DDX6 RPP38 BAP1 BRD2 DDX19A DR1 DROSHA GPHRB MCM3AP SNRNP40
GOSR2 H4C13 IPO7 HAUS4 POLD1 TRIB1 DHX16 DICER1 TP53TG3 TP53TG3B TP53TG3C ING5 SF3A3 ANKRD20A3P MRPS12 TMEM164 NBPF14 XRCC6 YLPM1 EP400 SLC25A26 AURKAIP1 NBPF1 ISY1 FAM163B
ANKRD17 RBMX2 NAPA EHMT1 BICRA RSL1D1 KLC3 ZWILCH POLRMT DNAJC8 KCNQ5 COPZ1 MED26 TXN NCOR2 ATP6V1H CDH24 CENPT CEP192 DPF2 INTS14 GALE CNOT11 NBAS ZFP36
KAT2A AKIRIN2 PEX5 SRRM1 CTDP1 LTV1 STAG2 ZCRB1 USP17L3 NAIF1 PDCL CRLS1 OAZ1 ISCA1 MED27 AUP1 POLR2F TFIP11 CTDNEP1 RFFL GAR1 RPIA AKT1S1 PARN CPEB3
RNASEH2C SNRPA1 AIFM1 RNF214 TIMM23 SCN4A GCSH CDCA5 EXOC1 TADA2B GFM2 OPA3 PPP2R3C RHPN1 UFC1 WDR7 CXXC1 SPATA31A7 EEF1D SMG1 CUL2 FLOT1 PPP1R8 UBB NMD3
GTF2H1 RTTN CSRNP1 EFL1 DEK SDHC GPT VMA21 CBLB SEC63 PPP1R18 ART5 CARS2 ATP5MG PCID2 TOPBP1 TXNL4B UBAC2 EDRF1 RUMY4 TSLIG3B FOXD4L1 TRIM24 TTF2 ZGLP1
MAD2L2 SRP14 ZNF705D PPIAL4D SULT1A3 SULT1A4 RIC8A GAB2 GTF2F1 SURF6 UBE2Q2P16 MOGS ATP5F1C BPTF USP10 INTS11 PITPNB OXA1L SIGLEC1 CASP8AP2 FOXD4L4 MRPL34 EMC2 RPP40 YEATS4
MT2A COX20 SSBP1 UBXN1 SPTLC1 H2BC21 PRKAB1 SMN1 SMN2 ALG14 COPS4 TRA2B REXO1 TFDP1 TRUB2 RBMY1F CHAF1B IPO9 MRPL28 TRIM44 CHGA DCAF7 VPS35 GGA3 ALG11
VDAC2 EED SLC52A2 UQCRB GBF1 HASPIN NKX6-1 RPL29 PRELID3B KRTAP4-7 BTAF1 USP7 ARIH1 CPSF4 NIBAN3 FAM25C KIF13B TRIM33 AFG2A HEATR5B COPS2 DAZAP1 NYAP1 SMARCD2 SOX4
ZNF492 MED10 NSRP1 ZRSR2 DRG1 EMC4 GAGE2A ASCC3 PLEKHH1 ZFAT ANLN TP53TG3D MED25 QRICH1 MRPL17 NAA20 PLA2G4E PRR20A PRR20B PRR20C PRR20D PRR20E UROS TPBG NOTCH2NLA
UGP2 CBLL1 ERICH6B GTF2F2 FOXG1 PHF12 ZNF830 RREB1 CHMP4C PAGR1 MTCL3 SUGP1 BAG6 CCDC182 KRTAP10-11 SLC41A1 CENPL DSN1 EIF2B2 XRCC2 ALG1 DNAH10 BOP1 EIF3H PPM1G
TAMM41 USP17L13 E2F3 KIF18B PPP1R15A ABHD12 NIFK SPRY2 MTFR1 TGS1 BMS1 LSM5 PEX10 MBD3L5 ANAPC10 CBL HIVEP3 PTPN11 NBPF11 NSMCE2 VPS13D BAGE BAGE4 BAGE5 DNAJB2
DYNC1I2 HSH2D CUL3 UNC13A MCOLN1 MRPS34 FZR1 STN1 PABPN1 CCNL1 NOP14 WDR26 MRPL45 NBPF15 TNNT1 CHCHD3 PARS2 GTSE1 C3orf36 CTNNBL1 STAT5A ATG2A DEFA1 DEFA1B DEFA3
MYLK3 ZBTB7B AGAP4 CPQ PRAMEF11 RAD1 CCNT1 CENPC MCRS1 ORC2 USP35 GTF2H2C LPCAT3 NAA35 TAF8 TSG101 CACUL1 FLCN GGPS1 MRPL33 ODR4 654348 USP8 CCL3L1 CCL3L3
NTF4 EIF3F KAT6A GRID2IP MUC6 BCAM GTF2E1 ZCCHC3 ARMC9 NMNAT1 PISD CWC25 LRRC24 UBA2 SYMPK YWHAZ ANKS1A ATP13A1 BAZ1B CUL7 NUP88 THOC5 NRBP1 NUP188 DENR
RNF20 BRD1 SLC16A3 FFAR3 RUBCN RFC4 SNRPC SRFBP1 ST20 MBD2 LMNB2 SMARCA4 DEXI EXOSC1 GTF2H2C_2 DNM1L RUMY2 SLC4A1 RILPL2 SSRP1 H4C3 UNC119B RDH8 H2AX MLLT6
ARL17B NEDD1 SLC3A2 VPS72 RBM48 TRIM49D2 NBPF10 EP300 LINC02873 COPS6 SUDS3 RPF2 ELP2 XRCC5 C9orf163 KLHL11 MGAT1 MRPL3 STAB1 LMTK3 SLX1A SLX1B TRAPPC3 HAUS3 MVB12A
PAF1 YY1 AKAP12 TMEM259 KIF14 RAD51B FCF1 H2AC21 SH3GL1 MED15 AFF2 FLYWCH1 CARM1 AATF KRTAP2-4 ZBED1 ZC3H7B ATP1B3 ABCF2 CEP55 DDX52 MYH7B EBI3 ADAMTSL4 GEMIN2
SRPRA NAA30 PRR19 RNASEK TSEN15 KMT2D NRBP2 PAXIP1 LZTS3 CHAMP1 GRIK5 WARS2 ARPC3 AGAP6 COL4A2 ATP5MF NOL7 HDAC8 NUTM2B RPL36A DYNLRB1 SACK1E ICE2 INAVA EDC4
CFDP1 TCN2 GATAD2A ZNF641 CNNM3 PARP4 SNRNP27 CREBBP RICTOR WHRN IPO4 OBSL1 SERF1A SERF1B TIPRL USP22 CRCP MPI ADAT3 MRPL16 MTCH2 IKZF1 ADAT2 KIFC2 RBM26
CPEB2 NGLY1 NPRL3 TRAPPC11 ZMIZ1 SPTBN5 ZBTB47 MAF1 TDP2 CKS1B RPL36AL SPATA31A5 DEPTOR PHACTR1 CDC26 SERBP1 SIX5 ZNF367 DUSP12 SUPT4H1 MAPK1IP1L VWA7 NCBP3 VEZT CINP
EIF3A MSH5 NME6 ZNF7 CHD5 HNRNPCL2 RASA4B DDRGK1 LRWD1 MRPL38 RNF19A PAM16 HOXA11 ARHGAP40 RBCK1 CRLF1 TENT4B MIMS1 MRPL21 MYL12B RALGAPB EXOC7 FMNL2 ZNF219 ANKRD20A1
MICOS13 MRPS5 MTOR RNF121 FAM25A GNA11 GOLGA6L6 SEPHS1 UTP18 CWC22 SATB2 WASHC5 MRPL9 BAZ2A TAF1B UNC45A PLEKHA4 SYVN1 ZFR COG8 FAAH FOXK1 GPAA1 H3C8 RABIF
RNF139 MRPS25 MRPL15 SLC44A4 NAGK NECAB2 RABGEF1 CLEC3B COX5A HNRNPA1 ANAPC15 SH2D4A AGPS ATP5MF-PTCD1 EIF3L PTCD1 TUBB8 ZNF486 PRODH COX17 SCGB1C1 ITGAX KATNB1 ABHD16A FCGBP
NCAN PPP1R13L CORO1A ZNF333 ZNF445 IRF2BP1 KDM4A NAT14 ALDH18A1 EEF1G ARPC2 FBXO11 ZNF771 COX6B1 MFSD6 SKP1 CDRT15P3 FUT6 RBM34 SNX33 TAF10 RBBP8 URM1 TAF13 ARFRP1
VPS33A SLC45A4 RMP24 MLXIP ZNF250 H4C1 UBALD1 SPPL3 TRIM41 DNAJA2 HIP1R ACSF2 PGGT1B ANAPC7 RARS2 SECISBP2 FCGR1BP TSR1 ZFY COMMD3-BMI1 CEP43 SNAP23 LGALS7B RHBDF1 TAF5L
AGAP5 RAB10 RIOK1 RABL2B SOS1 ZNF541 ABT1 CASZ1 CERT1 GOLGA6L10 PCNP RSKR ZNF580 ACBD3 KIAA1671 MON1B RAB6C SUGT1 RBSN RUMY3 SAP130 SART3 ARID3C SNRPB2 MIOS
ELOA3BP TMEM131 C19orf53 CFAP184 ATP5ME PRELID1 SNX15 CCDC12 CCDC59 MAML1 JADE1 PPP1R9B UBAP2L NDUFAF6 PRNP TSPY2 FOXD4 JRK KRT2 MGAT2 PRKG2 LAIR1 TSR3 VRTN FANCC
ANKRD20A2P TLE2 ELOF1 RAD50 SLC35D1 AHCTF1 EPS8L3 MRPL47 ZNF385C MAST4 TMEM150A C6orf120 HEXIM1 LIN9 SCFD1 MRPS18A CDC34 MVK PPP1R14B APRT CHMP5 SPDYE2 SPDYE2B ENPP2 SLC13A4
EBF4 USP32 GADD45B GSE1 RBAK-RBAKDN TMEM143 CDKN2AIP CLUH DENND3 NYNRIN VPS37A DECR1 PBXIP1 SLC35B1 PGAP6 MTX2 SAP30 ARF6 RNF4 LCE1A MIPEP TAF7 PSMB5 RAB11FIP3 RNPS1
DDX31 EGFL8 ANKHD1 FRAT2 NKTR KIAA1614 SLC4A5 XYLT2 FBXO41 PTCHD4 AKAP17A ANO2 MRPL55 INTS7 KANSL1 HACD2 RYR3 ZNF735 RUMY1 GLI4 AKAP8 PSMD9 CHRNA2 RGPD8 RRP36
PCP2 PPFIBP2 TADA2A SLC22A12 CNTROB MOB4 RPF1 SYF2 WIPF1 AP1M1 CENPO CHD7 COMMD4 DYRK1A EZR H3-3A UBE3D CARNS1 COX5B CACNA1S GNRH2 SF3B1 THAP1 IFT54 TEDC1
MAPK13 TMED8 C14orf93 CCDC71L EFR3A TRAPPC9 TEDC2 H2BC17 OTOF SLC25A42 CDX2 H2BC26 PDE4DIP RNASEH1 ANKRD13C CTU1 IKBKB NOLC1 RNF103-CHMP3 ZDHHC19 EIF3K LURAP1L MORF4L1 PLK5 TTC7A
MRPS22 CYP7A1 ERI1 PIAS1 TADA3 AXIN1 GON4L PPP2R5B CHMP1A ENTPD2 ITGAE SPATA21 TAF1A WDHD1 LCP1 LYRM2 TMEM130 TOX4 C8orf76 MFSD12 PDSS1 SGO1 TRMT10C MICALL2 PLK4
DNAAF8 LPCAT1 ACP5 DMTN GRINA KANSL3 RFXANK CEBPD KRT78 LGALS7 ARMC1 TEAD2 ARHGEF15 HSP90AB1 PCK1 ABHD8 PLEKHJ1 SMR3A USP17L15 PRXL2B MRPS24 RHOG RILPL1 BSG CEP68
GFRA2 SKIC3 AFG3L2 AMY2B STRADA CROCC RPRD2 MRGPRG MROH6 AGPAT5 ATG7 ATF4 SKI NUFIP2 SPAG7 COQ3 CRNKL1 MKNK1 RAVER1 MATK LMOD1 NUP54 RIMBP3C WBP11 OGT
TIMM13 TSC1 PI4KA STX5 BAGE2 BAGE3 GOLGA6L9 H2AJ SNAP91 ZFP41 DZIP1L FUT1 KIF18A PAN3 ZHX2 AP3D1 ENY2 MYO5A HS3ST4 DGAT1 KDSR STX10 DDX59 MRPL14 MT1A
THOC1 TMEM239 ABCA7 MYD88 NAA40 OPTN LSM10 SLC6A18 UBAP1 VPS16 ADAMTSL5 SPTSSA TMCO4 BBLN PPRC1 DOLPP1 EGR2 GARIN5A AGXT FTH1 CHST8 NKAPL CBS DEFB105A DEFB105B
DNAJC2 FAR1 FOXF2 MYL12A NAPRT PARM1 EXOSC9 MRPL41 TNNI3 MRPS9 PPFIA4 TRIM11 MRPL11 PRAG1 CHKA CHMP7 ELF1 MAN1C1 PSD4 ARF4 PABIR1 NFATC2IP RIPOR1 GINS4 LYRM4
NUDT16L1 ABCC1 AGBL5 ISYNA1 FBXO5 MT1E FAM43B RAB6D CRIP3 SNRNP48 GPATCH1 NOL11 PDCD7 ABI3 ATP6V1E1 RAB43 PRAMEF13 PRPF40B UBE2C ABHD5 FGD5 GP1BA BMI1 BOLA2 BOLA2B
CA1 RNF187 ANKRD20A4P CAB39 HNRNPA1L2 NPIPA5 SUB1 YWHAG ELANE SLAMF1 ZNF705EP PRORY POLD3 FANCB ZBTB12 KIF3C MBD6 ELOA3P KLHDC8A PHF20 ATP5MGL CENPP PRAMEF8 DPY19L2 SNTB1
PAXBP1 RRP15 AHCYL1 MRPL48 TAF15 EPS15L1 SLF2 SH3BP5L TCOF1 EEF2KMT PWWP3A B3GNT8 CCDC144NL DBX1 HTR1B VPS39 WWP1 DNALI1 NPIPB3 SRGAP2B SRGAP2C CSMD2 EZH1 RAB11FIP1 TNNT3
HNRNPD PIGQ SYS1 MARCHF4 PFKL PTGES3 ARID1A PLEKHM2 TMEM63B UIMC1 USP1 COL11A2 H2AC6 TGFBRAP1 ZNF431 DNAJB14 PQBP1 KRTAP5-10 LMOD2 RNF113A CCNB1 CWF19L2 STXBP1 COMMD3 GOLGA8A
MLX PCED1A CIAPIN1 DDX39B GZF1 PCDHGB4 PHF2 TBC1D10A CUL9 POLR3D SLC35G4 CFAP251 RASA3 SIK1 MIDN PRR14 FAM153B POLR2K SDHAF2 SPON2 ZNF322 RADIL SULF1 DCAF15 HDGFL2
OTUD6B PTPN18 PYGB ADCK5 DDX17 PABPN1L TTLL12 CGB5 CGB8 NFKB2 RPL3L SEZ6L2 CEACAM7 MTMR3 CHD8 LIN54 MT1F REXO2 CARNMT1 CHTOP EXOC5 GTF2H2 HSPA4 MAD1L1 MAGEE1
MYPOP TCEA1 CCER1 CEP57 MBD3L2 NASP KAT6B PROKR2 ZBTB4 GPR146 JPH1 TMPRSS5 TRIM73 VMAC ANKHD1-EIF4EBP3 ARHGAP33 JARID2 COA3 CYP2B6 KLK3 MON2 RABL2A SMIM11 TMEM145 TMEM161A
TTC4 GTF3C6 PPP6R1 TRIM74 IK PPP6R3 SLC35E3 ACTMAP GGT6 INTS12 SPDL1 BLTP3A SEC61G GPIHBP1 NACAD CD19 SYNGR4 CFC1B LEO1 FAF1 TTK ZNF497 NOL8 ZNF704 LINC03124
TRIM46 CATSPER3 FAM32A INS-IGF2 NUP107 PARP10 SAMD1 TRAF2 DAAM1 LARP1 GEMIN6 LSM6 NR4A2 PDE4C SLC25A25 SLC6A9 MCM9 MTBP NWD1 SLC39A5 TCP10L3 GDI2 H2AC12 CIP2A SRP9
FNDC3A MICAL2 UNC5CL COX7B ERAL1 MEA1 RSPH6A ARHGEF1 ELOA3DP ATPAF2 KRTAP4-5 PPIAL4E PPIAL4F EIF4E JAM2 GGNBP2 OGA NDRG1 H4C5 VAV1 EVPL RAD23B BRD4 GALNT9 UCHL5
UBE2R2 AIRE GTF2E2 TOMM70 GPANK1 CBX1 FAHD2B COLQ PPIAL4A PPIAL4C PRKRIP1 EPM2A LST1 TIMM29 GOLGA6C LSP1 RRAGA SATB1 SHE GSDMC INO80B KRABD3 RFWD3 ROCK2 TIMM44
CAMSAP2 CCER2 DET1 RAB11FIP5 MCF2L SPTB ODAD1 EVC2 PALM PAPOLA SUCLG1 VASN COL2A1 SERPINA11 DRC7 CYP4F8 GAS2L2 GRIN3B ZBTB39 CCDC102A EPHX2 MAP7D1 MRPS15 RASIP1 COX4I2
GPSM3 NLK SLC39A4 CD79A GSDMD NCCRP1 UQCR10 TMEM63A ATP1A2 CCL4L2 SRP68 HTT PLPP5 H4C2 MBTD1 SEC31A ZBTB10 CHRNB1 CSF2RB FBXW7 HSD11B1L ECT2 NANOS1 CYFIP1 LRATD2
PLIN4 PRAMEF15 PRAMEF9 UBE2V1 DNTTIP1 SRSF6 ATP5PB LYPD2 MOS MAPKAP1 SLC2A4RG SPC25 CCDC144A PA2G4 PBX4 ZNHIT1 SDHAF4 CD300E MAFA ARHGEF18 ATXN2 MIIP TOMM40 ADAM33 KDM2A
AGAP9 EFCC1 ITGB7 KCNK16 SLC39A9 TNKS DEFB4B JUND ZNF747 KLF14 BCKDHA CYP27B1 DNAJC16 SHC3 TTF1 SLC25A51 YIPF2 CHRAC1 DPP7 NFYB SCN8A TMA16 TSSC4 WDR44 CCDC180
DBH FNIP1 GATA2 H4C9 PSMF1 C1QTNF9B SAMD14 DGKI PIP5K1C TCERG1 USP36 H2BC8 KLK6 DYNLT4 CBY3 DOCK10 IQGAP3 RANBP2 ANP32E CCR10 NINL UNC13D VPS51 ANXA2R ARFGEF1
BRD8 MYCBPAP SFPQ SLC38A7 TAF1D CCL3 HAUS6 HOXA9 MSC PPP2R2A RNF126 TMEM167A VSIG10L TRAM2 ZNF316 B3GLCT DENND2A MFN2 MT1H OSR2 PAG1 RAI1 YBX2 AKAP1 AAAS
C2CD2L LINC00452 LOXL2 LYPLA1 TTLL9 BNIP3 DCTN1 EMC3 H3-3B SACK1H SPEN ATRX CATSPERD DACT3 HLA-G APOBR NHSL1 PHF1 PPP1R35 SYNDIG1L P2RX5 ELOA TNRC6C LCE1F MAG
MROH1 TBX5 C1D CLK3 HGSNAT NRROS OSBPL5 TMEM147 DIDO1 LIN7B PRPF18 RMI2 CNOT9 CIMIP5 EXOC4 SPAST GRK1 HOGA1 SMTN FAM157A GPR132 PDCD6IP PKD1 RPL22 RBM12
STRN TUBGCP6 RSBN1L TICAM1 ZIC2 CMYA5 DBNL PILRA HGH1 ST6GALNAC6 YJU2B FHIP2B SNHG32 H2AB2 H2AB3 UPF3A HNRNPH2 TXNIP CHMP3 JMJD6 PUS7 AIP CDCA4 LILRA1 PPP1R11
ZW10 CCL27 MPND SLC27A5 KIF3B SLC28A1 SMPD2 TRIM49D1 VPS36 KLHL38 MAP3K3 RRAD BORA CSK NPIPA2 PLIN1 BCL2L12 TUBB3 FERMT3 SMG6 TRIT1 ANAPC1 DNASE2 FLI1 MRPS11
PTK2 SLURP1 ZNF705B H2BC11 TRPV5 CD40 LMO7 NPR1 TSPYL1 ZNF648 AQP12A CUX2 DEFB106A DEFB106B ESPN INPPL1 RPAP2 GOT2 HOOK2 ID2 MARVELD3 RMI1 PYCR3 TNNT2 EME1
MCM10 PLEKHS1 C10orf88 TNFRSF4 TSPY8 MTHFD1L COL23A1 CTXN1 PRDM15 R3HDM4 NKAPD1 PAXX CEBPG ELOVL1 HEG1 HIC2 MUS81 N4BP2L2 CMIP DUS3L PRKDC SSTR3 SUN2 TMEM114 LYSET
FRG1 IDH3A LCN10 NUCB1 TMED1 TTC14 COG7 CHCHD2 DELE1 MAP1LC3B2 MRPS2 OPLAH SORCS3 ZNF85 HROB CDCA3 PILRB TMEM65 AMN CELF6 MED29 MT1X NDUFB7 PRKG1 NECTIN2
RHBG XRCC1 FBXO28 WRAP53 FTL TOB2 PGLYRP1 USHBP1 ZNF513 FKBP2 MUC22 RNF8 VCPIP1 HLA-A LILRB4 SPATA13 TEAD3 BCAS2 PPM1F SNRPN CARD8 DBN1 DDIT3 CPOX KRTAP10-8
SYT15 ZNF236 EIF2AK1 FBXW9 PIP4K2A SNAPC2 TBC1D9B HR KRTAP9-4 LEPROTL1 PPT2 MFRP BPI H3C12 MRPL10 BEST2 C20orf96 EIF2AK3 PTPRH CRHR2 RBM33 SRGAP2D TRIM61 ADGRG1 CIRBP
MYO1H SEC61A2 TPRKB ZP1 REV3L SLC25A1 CANT1 DNAJC24 EPN3 RASGRP2 SHISA7 PPM1M SRRD STAG3 TIPIN TPD52 FOXD1 PCYT2 POLE4 MAP4K2 PNPLA7 LRRCC1 FUT4 PSEN2 FER1L5
GRAMD4 PDE3B SYT8 NSFL1C PMM2 RSPH4A EML2 ENTREP3 FOXJ3 KRTAP5-8 NUFIP1 TPPP3 CERS4 F8A1 F8A2 F8A3 INS MYH4 KDM2B PRKCSH RGS9BP CANX FDX1 MTSS1 PLXNB3
TFB2M TJP3 HSF1 MRPL42 FAM157B IPPK LCE1C OXER1 ROR2 ZSWIM8 PIK3R4 STX8 TWF2 TXLNA DALRD3 ATRN FAM180B FANCM MUC16 SLC29A1 ADRB1 ADGRL1 NCLN MYBL1 SIRPD
SLC4A11 APBA1 BCOR CCAR1 CDC25B CR1L GRAPL C19orf84 PTCD3 SLC24A3 TM9SF2 PPP2R5D HIGD1A RBP3 XKR4 FTMT PCGF6 TG MAML2 TPGS1 POLD4 SLC6A7 ZNF816-ZNF321P ECM2 GCLM
H2AC25 INPP5E SIPA1 COMMD5 EIF3M FSCN2 SPATC1 CECR2 NUDCD1 RGS11 CTTN BUB1 HIPK2 PPP1R3F RIMBP3B ALOX15B CEP164 ERLEC1 FKBP10 IER5L KIF15 YIPF3 GAPDHS BORCS8 MYO18A
ZNF623 A4GALT CILP2 COL17A1 GOLGA6B LRP5 MYH3 BTF3L4 POU5F1 TMEM74B CEBPE MLLT10 QPCTL ZACN APOM EEF1E1 POLH STK3 TMUB2 TUBGCP4 AMHR2 BARD1 SOAT1 DEFB4A IRX5
KRT3 ZNF653 KCNN4 PEX7 ZNF681 NGRN POLQ PRPS1 SBK2 SREK1 ANKRD35 ATP5F1E COG5 KCTD15 NCOA5 SHOX2 TMEM208 CD300LF CDK10 EBF2 SLC38A2 ADCY5 KIF21B MAPK3 NPM2
PHAX

Screen: Cell-essential genes in MOLM-13
The Wang et al., 2017 library contains the Wang et al., 2015 library + a sub-library targeting 497 additional protein-coding genes
Cells: MOLM-13 (Acute Myeloid Leukemia Cell Line)
Setup: Timecourse, 14 Doublings
Phenotype: cell proliferation
